Set: ROCK2 knockdown 96h MCF7
Species: Homo sapiens
Database: Enrichr library L1000 Kinase and GPCR Perturbations
Set type: genes differentially expressed after knockdown, knockout, mutation or overexpression of the named gene
Resource: https://clue.io/

Up-regulated or higher (300):
ABCB6, ABCB9, ACVR1B, ADAM5, ADAMTS8, ADGRB1, ADGRV1, AGRN, AKAP4, ALDOA, AMHR2, AMOT, ANK2, ANKMY1, AP3S2, ARHGAP6, ARMH3, ARPIN, ART4, ASCC1, ATP2B3, ATXN3L, ATXN8OS, AVPR1A, BAZ2A,
BEST1, BRS3, BRSK2, BTC, BTN2A3P, C14ORF56, CACNA1G, CALCA, CASP10, CASR, CCDC106, CCDC33, CCDC70, CCDC81, CDK9, CDX4, CEACAM21, CEACAM4, CEP104, CHAT, CHRD, CHRNB3, CIITA, CLCN6, CLEC1B,
CLEC4M, CLIC2, CLN8, CMAS, CNDP2, CNTN5, CPT1A, CRISP2, CRYGB, CSDC2, CTAGE11P, CTIF, CTRL, CYLC1, CYP2B6, CZIB, DDO, DHRS12, DHX58, DISC1, DKFZP434A062, DLGAP1, DLGAP2, DNAAF8, DNAH2,
DNPEP, DVL3, E2F2, ELK1, EMC1, F11, FAM76A, FBXW10B, FETUB, FGGY, FKBP6, FLJ20712, FOXN3-AS2, FSHR, GAB1, GABRR2, GBX1, GCKR, GDAP1L1, GFRA4, GOSR2, GPR137, GRK4, GRM7, GRM8,
GSTA1, GSTA3, GTPBP1, GUCA1B, H2BC13, H3C11, H6PD, HAAO, HCG9, HECW1, HGFAC, HMHB1, HOXA4, HOXC5, HTR3B, IDH1, IFIH1, IL17A, IL22, ILRUN, INO80D, INSL6, IRGQ, ITGB3, ITPK1,
JAK3, KALRN, KANSL3, KCNJ14, KCNJ9, KIAA1654, KIR3DX1, KLF17P1, KRT19, KRTAP5-9, LAP3, LATS1, LIMD1, LINC00474, LINC00574, LINC02249, LOC440792, LOC730227, LPA, LPAL2, LRCH1, LRRC37BP1, MAGEA11, MAGEA8, MAGEB3,
MAML3, MASP1, MAT1A, MCF2, MGAT5, MIP, MOS, MPIG6B, MPL, MR1, MTNR1B, MVK, MYCBP2, MYO15B, NAT9, NCOR2, NCR1, NDST1, NEUROD4, NFATC4, NIPAL3, NR1I2, NR1I3, NR6A1, NRP2,
OCRL, OGFOD2, OPRK1, OPRL1, OR12D3, OR1D2, OR1F2P, OR2B6, OR2F1, OR2S2, OR7A5, OR7C1, ORAI3, OSGIN2, PABPC1, PARD6B, PAX8, PCDHA5, PCDHB11, PCDHB6, PCDHGA9, PCSK6, PCYT1A, PGLYRP4, PHACTR4,
PHLDB1, PIN1P1, PLA2R1, PML, PMS2P4, PNLIPRP1, POU6F1, PPFIA3, PPP1R7, PRAMEF12, PRDM5, PRRG1, PSEN2, PSG11, PSG4, PSG7, PSMB10, RAB3D, RARS2, RBM19, RCVRN, RDH16, REG1CP, RERE, REXO4,
RHO, RNF123, RNF6, RPL11, RPL28, RPL3, RPS28, SCAF8, SCAND2P, SCN2B, SCN7A, SEMA3D, SIRPB1, SIRT3, SIRT4, SLC19A4P, SLC25A17, SLC25A30, SLC45A2, SLC66A1, SLC9A7, SMARCA2, SMG5, SP110, SP4,
SPAM1, SPTLC3, SRC, SRRM1, STAT2, STX3, TAF1, TAP2, TAS2R14, TBKBP1, TCL6, TEC, TEX28, TEX41, THRA, TLL2, TMEM127, TMEM222, TMPRSS15, TNFRSF4, TRANK1, TRIM10, TRIM21, TRIM5, TRPC2,
TRPV5, TSBP1, TSPAN9, TSPO2, TTC39A, TUBA8, TULP1, UBA7, UBOX5, UBXN1, URB1, VDAC1, VPS33A, ZBTB40, ZCWPW1, ZFHX2, ZHX3, ZNF444, ZNF460, ZNF507, ZNF549, ZNF695, ZNF749, ZNF8, ZPBP

Down-regulated or lower (300):
EEF2, EIF4A1, PTEN, G3BP1, NRF1, VHL, MBOAT2, PTH, IFNA8, FOXL1, SFI1, FAM215A, RPL13, SOX30, NTN3, CATR1, DIAPH3, DDX28, LRAT, TOP3B, TAS2R9, ACKR2, MLL4, CENPQ, ZNF440,
SLC25A6, EEF1D, CACTIN, HLCS, POLG, GPR25, LY6G6E, MBTD1, ZNF335, ZNF471, CPNE3, FOXD2, PLK4, TTTY2, GGA1, POU4F3, LOC1720, CEP97, GLRA1, C22orf46P, RPL29, PRPF38B, SHH, MAPK4, FAM106A,
NEUROG3, SNTB2, ZC3H7B, KIF20B, RPL5, AMBN, SPATA1, RAN, TACC3, FAM224A, GBX2, ABCD2, FBXO4, MYO7B, CACNA1E, PSORS1C1, MTMR8, SSR1, MROH9, BPY2, PPIA, RAB9BP1, ZNF362, RPL17, ZNF197,
TRIO, XIST, PDE12, DPY19L1, CENPO, SMAD4, SNX29P2, ZNF484, MAGOH2P, TRPC3, RPS2P45, GIPR, MED27, MYH15, OR3A1, USP22, BRME1, OR3A2, AOC2, MS4A2, SYCE1L, MRPL20, TOB1, CEMP1, PRKAA2,
KCNIP2, CPLX2, ITFG2, KRTAP1-3, VAC14, NHERF2, RBM26, MAP2K7, WASHC5, LRRC14, KRT84, CABP2, PTTG2, RPL7, CYSLTR1, ABT1, TRMT1, SCNN1D, NME8, ELK4, HRH4, TP53AIP1, ATXN3, PBOV1, GARNL3,
ZNF500, MBNL1, FCF1, KIR2DL4, OR1E1, GNAT3, SLC49A3, TRBV10-2, CEP135, NCAPH2, KCNJ5, CIDEA, RFC1, PPP1R3A, LEMD3, LETM1, NYX, RCE1, TLX1, ABRAXAS2, CD68, SCN4A, BFSP1, CYCS, RPL36AL,
THOC5, WRAP53, SLC12A4, INPP4A, TRADD, NOS1, SLC38A7, ZSWIM1, STAMBPL1, TAS2R8, LOC145678, ZSCAN12, SLC25A42, TMED10, NRAP, TTLL5, ZNF407, LINS1, ZNF839, PRKACG, DDR1-DT, TDP1, KIF24, SLC28A2, MECOM,
LOC729164, HERC4, CDK13, CHRNE, HCRTR1, VPS53, TMEM156, NAA80, PGRMC2, IKZF5, LEP, RPS3A, NIN, KIAA0586, PCNX1, SSTR1, KNL1, RECQL4, TUBGCP2, FKBPL, DCAF15, NMBR, EFCAB11, FZD8, SOS2,
MACROH2A2, HOXA7, THAP9, CDC25C, RBP3, RTEL1, B3GALT1, PPEF2, OR2H2, TBX1, RPL4, DRD3, KLF12, TUT4, ELF2, TADA2A, FOXE1, NUP85, FAM182B, RRH, CEP152, BUB3, ZNF235, HPS6, PDE6B,
HABP4, QPCTL, PHC3, WAPL, TCF12, SOX14, TSPY1, AGO2, TRIP11, DKFZP434C153, BRF1, PDE3B, AKIRIN2-AS1, LOC441601, ICE1, DYM, ZNF778, IGH, CDY1, ZNF154, TRPC5, CNGB1, OTULINL, GJA9, ANKS1B,
PPARD, RBBP9, HNRNPM, WDHD1, KRTAP4-7, INSRR, FGF22, CRACDL, CREG1, DAB1, CMPK1, SMAD6, ADCY10, LAMB4, ADAMTS7, BZW2, WDR76, SLC25A3, IFNA16, TNR, ANKRD36BP2, RGS6, KIR3DL1, BPNT1, POLQ,
ZBTB7A, SYPL1, LOC57399, AVPR2, USP49, MYLK3, BBS7, TOX4, GLP2R, ARHGAP11A, TAF7L, TRAIP, DMC1, LRRC42, PPP1R2, IER3IP1, SCARF1, NUDT7, CYRIB, ZCCHC4, ENTPD7, NUP160, KCNK7, HR44, CRYGC
